# BRD-A76490030_2-[(chloroacetyl)(3,4-dimethylphenyl)amino]-N-cyclohexyl-2-pyridin-3-ylacetamide_PC3_6.0_h_10.0_um

Organism: Homo sapiens
Source: Harmonizome dataset LINCS L1000 CMAP Signatures of Differentially Expressed Genes for Small Molecules
Set type: small molecule perturbation
Association: gene-small molecule associations by differential expression of gene following small molecule perturbation
Measurement: gene expression by L1000 assay

Increased expression (103):
PHIP, FZD10, CD9, PLPP3, JUN, NR4A2, KCNK1, BMP2, JUND, PELI1, HSPA1A, SLC2A3, IFI27, JUNB, DSP, CADM1, KRT17, DNAJB1, CBS, GAREM1, AKR1C1, SIK1, MAST4, HAPLN1, DNAJB9,
ZNF331, PMAIP1, KRT16, PFKFB3, TRIM29, DST, PERP, HSPH1, NPC1, KRT6A, SELE, EIF5A, HSPB8, HECA, SERPINH1, IL6, LYPD1, ZFP36L2, HMOX1, MAFF, MMP1, IGKV1-5, PDGFA, KLHL24, CD55,
DNAJB4, BAG3, FTH1, TP63, GPM6B, KRT14, CHI3L1, CHIC2, KLF4, MT1M, GULP1, HSPD1, CLU, MAFB, DUSP1, CXCL8, HSP90AB1, HBP1, KTN1, NEAT1, MAP1LC3B, IRF7, SQSTM1, NR4A1, KRT6B,
1060P11.3, HERPUD1, GCLC, PPP1R15A, CA2, STC2, BRD4, ZFP36, BMP7, DDIT3, SFN, UGDH, DDIT4, KLF5, SLC7A11, FAM110B, NDRG1, MYO10, CTH, P4HA2, ISG20, CHAC1, MMP12, MINK1, CDKN1A,
HSPA6, CXCL2, SEL1L3

Decreased expression (94):
ACOX2, ACP6, ADH5, ADRB2, AHNAK2, AKT3, ALCAM, ALDH1A3, ALOX5, AMD1, APMAP, ARHGDIB, AURKA, B3GNT1, BMI1, BUB1, CAV1, CCNA2, CCND1, CCNF, CD59, CDC20, CDC42EP3, CDCA4, CENPA,
CHRDL1, CST6, CTSH, DDB2, DLGAP5, DPYSL3, DUSP4, ECD, ELK3, ELP5, EMP3, EPB41L4B, EZH2, FAM216A, FAM3C, FXYD5, GALNT7, HMGA2, HMMR, HOXA10, HPGD, IL13RA2, KIF20A, KIF2C, KPNA2,
KRT7, LAMB1, LAMC1, LGALS1, LMO2, MAGEA3, MAGED1, MAPKAPK3, MFAP4, MLEC, MRPL33, MRS2, NOP16, NPY, PLAAT3, PLAC8, PLAT, PLK1, PRKCB, PTTG1, RGS2, RPP38, RRP1B, SERPINB9, SERPINE1,
SLIRP, SMARCA1, SORD, SOX11, SRPX, SRSF6, ST6GAL1, STEAP1, STMN1, SUB1, TCN1, TFB2M, TGM2, TM4SF1, TOP2A, TPX2, TRIAP1, UBE2C, UGT2B28
